Gene set: Esmolol (hydrochloride)_LS 180
Species: Homo sapiens
Database: Harmonizome dataset Tahoe Therapeutics Tahoe 100M Perturbation Atlas
Description: Esmolol (hydrochloride) perturbation in LS 180 cell line (Tahoe Therapeutics)
Set type: drug perturbation
Association: gene-drug perturbation associations by differential expression of gene following drug perturbation
Measurement: gene expression by RNA-seq

Increased expression (100):
- CEMIP (cell migration inducing hyaluronidase 1)
- SLC12A2 (solute carrier family 12 member 2)
- TNS4 (tensin 4)
- FAT1 (FAT atypical cadherin 1)
- ITGA6 (integrin subunit alpha 6)
- FTH1 (ferritin heavy chain 1)
- SLC7A11 (solute carrier family 7 member 11)
- ANXA2 (annexin A2)
- MUC6 (mucin 6, oligomeric mucus/gel-forming (gene/pseudogene))
- PABPC1 (poly(A) binding protein cytoplasmic 1)
- DSPP (dentin sialophosphoprotein)
- PTMA (prothymosin alpha)
- KRT8 (keratin 8)
- GAPDH (glyceraldehyde-3-phosphate dehydrogenase)
- GPRC5A (G protein-coupled receptor class C group 5 member A)
- RNF43 (ring finger protein 43)
- SPTBN1 (spectrin beta, non-erythrocytic 1)
- CADPS (calcium dependent secretion activator)
- ABHD2 (abhydrolase domain containing 2, acylglycerol lipase)
- PRSS3 (serine protease 3)
- H1-0 (H1.0 linker histone)
- KLF3 (KLF transcription factor 3)
- ATP1B1 (ATPase Na+/K+ transporting subunit beta 1)
- TRIM2 (tripartite motif containing 2)
- EEF2 (eukaryotic translation elongation factor 2)
- LDHA (lactate dehydrogenase A)
- KRT18 (keratin 18)
- GPHN (gephyrin)
- KIF5B (kinesin family member 5B)
- LMO7 (LIM domain 7)
- MACF1 (microtubule actin crosslinking factor 1)
- ENO1 (enolase 1)
- TGFBR2 (transforming growth factor beta receptor 2)
- SERPINB1 (serpin family B member 1)
- EZR (ezrin)
- CD46 (CD46 molecule)
- KDM7A (lysine demethylase 7A)
- MUC5AC (mucin 5AC, oligomeric mucus/gel-forming)
- PTPRR (protein tyrosine phosphatase receptor type R)
- YWHAZ (tyrosine 3-monooxygenase/tryptophan 5-monooxygenase activation protein zeta)
- SLCO1B3 (solute carrier organic anion transporter family member 1B3)
- SLC2A1 (solute carrier family 2 member 1)
- ACTN4 (actinin alpha 4)
- PPARG (peroxisome proliferator activated receptor gamma)
- CD44 (CD44 molecule (IN blood group))
- ITPRID2 (ITPR interacting domain containing 2)
- CDH17 (cadherin 17)
- PGK1 (phosphoglycerate kinase 1)
- CDC42BPA (CDC42 binding protein kinase alpha)
- SRRM2 (serine/arginine repetitive matrix 2)
- PTBP3 (polypyrimidine tract binding protein 3)
- TMEM45B (transmembrane protein 45B)
- FHL2 (four and a half LIM domains 2)
- PLAUR (plasminogen activator, urokinase receptor)
- ABHD17C (abhydrolase domain containing 17C, depalmitoylase)
- ARHGAP32 (Rho GTPase activating protein 32)
- HSP90AB1 (heat shock protein 90 alpha family class B member 1)
- UBE2H (ubiquitin conjugating enzyme E2 H)
- SCD (stearoyl-CoA desaturase)
- NALF1 (NALCN channel auxiliary factor 1)
- PRAG1 (PEAK1 related, kinase-activating pseudokinase 1)
- ITGA2 (integrin subunit alpha 2)
- EREG (epiregulin)
- TBC1D5 (TBC1 domain family member 5)
- USP6NL (USP6 N-terminal like)
- PHLDA1 (pleckstrin homology like domain family A member 1)
- FLNB (filamin B)
- PCDHB16 (protocadherin beta 16)
- ITPR2 (inositol 1,4,5-trisphosphate receptor type 2)
- SHB (SH2 domain containing adaptor protein B)
- BCL2L1 (BCL2 like 1)
- NF1 (neurofibromin 1)
- PKP2 (plakophilin 2)
- EPCAM (epithelial cell adhesion molecule)
- RHPN2 (rhophilin Rho GTPase binding protein 2)
- DSG2 (desmoglein 2)
- MYH9 (myosin heavy chain 9)
- SHROOM3 (shroom family member 3)
- LOC112694756 (uncharaterized LOC112694756)
- KCNK1 (potassium two pore domain channel subfamily K member 1)
- PIGR (polymeric immunoglobulin receptor)
- ANXA11 (annexin A11)
- CD9 (CD9 molecule)
- CAB39 (calcium binding protein 39)
- FOXP1 (forkhead box P1)
- TXNIP (thioredoxin interacting protein)
- MYO1E (myosin IE)
- VDR (vitamin D receptor)
- ASPH (aspartate beta-hydroxylase)
- FERMT1 (FERM domain containing kindlin 1)
- GPA33 (glycoprotein A33)
- ITGB4 (integrin subunit beta 4)
- SOX9 (SRY-box transcription factor 9)
- DGKD (diacylglycerol kinase delta)
- P4HA1 (prolyl 4-hydroxylase subunit alpha 1)
- FOXO1 (forkhead box O1)
- RPL3 (ribosomal protein L3)
- MICAL2 (microtubule associated monooxygenase, calponin and LIM domain containing 2)
- LOC102724023 (glutamine amidotransferase class 1 domain containing 3B)
- LRRFIP1 (LRR binding FLII interacting protein 1)

Decreased expression (100):
HSPA5, HSP90B1, TPT1, ZSWIM6, TMSB10, HERPUD1, VCL, RPS19, CALR, HSP90AA1, RPL36, SLCO1B3-SLCO1B7, RPS8, SLC35F3, GBE1, DNAJC3, RPL35A, FHIT, EGFR, INTS6, RPL37A, RPL34, S100P, AGR2, EXT1,
RPS23, GFPT1, RPL9, RPL23, NPSR1, RPS29, PCDH9, ANXA1, DDIT3, MORF4L2, PDIA4, RPL28, FBXO11, PHLDB2, RPS24, RPLP2, PTPRK, SQSTM1, RPL18, ATP2A2, HNRNPA2B1, CATSPERB, BCAT1, SETX, RPS6,
GRB10, TAS2R14, RPS27A, ERRFI1, RPLP1, SGMS2, IARS1, RPS6KA5, MBNL1, RNF217, IFRD1, VCAN, FOSB, USP53, KLF5, RAP1B, RTN3, RPL38, NABP1, LARP1B, SLC5A3, DCBLD2, PRR5L, RPS25, RPS12,
UBAP2, EZH2, RPS21, RAD51B, FUS, RND3, RPL26, RPS20, WWOX, BZW2, ISG15, RPS26, MARCHF3, RPS3, PDE4D, FMNL2, PTPRB, KHDRBS3, SEL1L, DNAJA1, POF1B, RPS13, HSPH1, DENND1A, RPL31
